Organism: Mus musculus
Source: Enrichr library RNAseq Automatic GEO Signatures Mouse
Set type: genes differentially expressed between conditions of a GEO RNA-seq study

Up-regulated or higher (250):
1110065P20Rik, 1700020L24Rik, 4930524J08Rik, Abcb1b, Abtb2, Abtb3, Acsl3, Adh7, Agbl3, Ahnak, Ak8, Angpt1, Anxa1, Arl5c, Armc6, Ass1, Atf5, Aven, B3galt6, Bank1, BC024139, Bcl7b, Camp, Capg, Catsper2,
Ccdc71l, Ccl9, Cdip1, Cemip, Cfap184, Cgref1, Chga, Chil3, Chpf, Chtop, Clec4n, Cpa2, Crlf2, Csmd3, Cyp27b1, Dmrt2, Dmrta2, Dnajb2, Dnajc25, Dpf3, Dtwd2, E030037K01Rik, Efemp2, Epc2, Ercc1,
F8a, Fam241b, Fbxl15, Fbxl19, Fbxl3, Fgl1, Fos, Fosb, Foxc1, Ftl2-ps, Fyb1, Gadd45a, Gata1, Gm10221, Gm10232, Gm10240, Gm10243, Gm10382, GM10717, GM10718, GM10719, GM10722, Gm10762, GM10800, GM10801,
GM11032, GM11168, Gm13292, Gm13370, Gm14434, Gm14686, Gm15280, Gm16331, Gm18492, Gm20379, Gm20458, Gm20589, GM21738, Gm21854, Gm6139, Gm6611, Gm7153, Gm7291, Gm9887, Gm9923, Gpr155, H1f1, H1f3, H1f4, H2ac10,
H2ac12, H2ac13, H2ac19, H2ac20, H2ac6, H2ac8, H2bc18, H2bc7, H3c13, H3c3, H3c4, H3c6, H3c8, H4c11, H4c12, H4c17, H4c18, H4c2, H4c3, H4c8, H4c9, Heph, Hmcn1, Hmgb1-ps2, Hmgcs1,
Hmgn2, Hoxa10, Hoxa5, Hykk, Iba57, Ica1l, Inf2, Ino80c, Irf8, Irx5, Itgb7, Ivl, Jsrp1, Junb, Jund, Klf2, Klf6, Kti12, Lipo3, Lonrf3, Lrrc71, Lsp1, Macir, Mc1r, Mettl25,
Mid1-ps1, Miso1, Mlxipl, Pfn2, Mpeg1, Myl4, Naa38, Ncmap, Niban2, Nog, Nr4a2, Nrp2, Nudt6, Pcdh17, Pde11a, Pde6a, Pdgfa, Peli1, Pigv, Plekhh3, Pnrc1, Ppp2r3d, Prex2, Prg2, Prmt6, Prx,
Ptges3l, Ptpro, Pura, Rcbtb1, Rdx, Reln, RP23-121M22.6, RP24-160I20.1, RP24-560O24.2, Rpl13-ps5, Rpl19-ps1, Rpl19-ps11, Rpl35a-ps2, Rpl35a-ps3, Rpl35a-ps4, Rpl35a-ps6, Rpl9-ps4, Rpsa-ps9, S100a6, S1pr4, Sap30l, Sapcd1, Sarm1, Scrn3, Serpinb12,
Serpinb2, Spp1, Shisa3, Sirt1, Slc13a4, Slc15a3, Slc28a3, Slc38a11, Slc60a2-ps2, Slc7a3, Smco1, Smtnl2, Sp9, Srsf2, Ssc4d, Stfa2l1, Syt8, Tfrc, Tgfbi, Tle1, Tlnrd1, Tmem158, Tmem176b, Tmem42, Tnfsf12,
Tnnc1, Tns2, Trem1, Trf, Trib3, Trim7, Trim72, Trmt10a, Trpc2, Tsc22d1, Tulp1, Tulp2, Ugt1a1, Ugt1a6a, Upf3a, Vim, Vmn2r26, Wasf1, Ythdc1, Zc3h12c, Zfp389, Zfp532, Zmat1, Zxdb

Down-regulated or lower (250):
Ccdc69, Tgfbr2, Sema4d, Itpk1, Gm8783, GM20425, Inppl1, Ahcyl1, Tmem154, Gm10297, Rad51c, Chst15, Pdcd5-ps, Ifngr1, Dip2c, Xpnpep3, Ost4, Olfml2b, Pitpnc1, Ankrd13b, Cd81, Ago1, Dynlt1b, Zfp609, Gm21988,
Cmtm4, Pvrig, Tbxas1, Or2y7, Cdc14b, Ikbke, Cstpp1, Gm17828, Tbc1d1, Slc52a3, Anxa11, Fcgr4, Myo7a, Zfp516, Dennd3, Ccdc93, Ndufa3, Odf2, Pold4, Rab20, Gapdh-ps16, Mrip-ps, Cyp4v3, Snapc5, Slc31a2,
Creb3l1, Lipa, Vdr, Mif4gd, Lbp, Rab11fip4, Plekha6, Scmh1, Apba3, Dennd2d, Mbp, Cyp27a1, Cpne2, Cpq, Porcn, Fmnl2, Glis3, Gm8116, Mta3, Chd2, Angptl7, Slc25a17, Gm4366, Tcp11l1, Gm5711,
Hps4, Gm9830, Atp6-ps, Fhdc1, Abcc2, Stat4, Mex3a, RP23-218K15.5, Nit1, Rapgef5, Acp3, Adgre1, Pkd1l2, Myadm, Insig2, Mif, Pxylp1, Kalrn, Slc35d2, Gm13597, Gvin-ps2, Clcn5, Plppr3, Atp5if1, Pde4d,
Gpt2, Arhgef17, Mbd2, H2-DMb1, Pxk, Ppm1f, Bcl9, Gm12503, Zfp2, Ugt1a8, Borcs8, Gm28438, Tnfrsf26, Rnf145, Gm29216, Zmym2, Dennd5a, Cyfip2, Irgm1, Mapk3, Gm20422, Prkra, Llph-ps2, Nxpe3, Zhx2,
Ndufa1, Cst7, Erbb3, Gm2163, Ndufv3, Tcn2, Ak4, Mrpl39, Gsdmd, Gm15387, Tmed4, Mink1, Gm13092, Rap1gap, Filip1l, Icam1, Usp29, Lgalsl, Ndufa6, Sorl1, Cit, Pgap2, Rfx2, Maml3, Mgll,
Ang, Armcx1, Peli2, Chd3, Arsg, Rnasel, Polr1h, Prex1, Ralgapa2, Tor2a, St3gal1, Mical2, Vldlr, Qser1, Bcorl1, Ric1, Cds1, Ufsp2, Zbtb4, Rgs11, Nphp3, Abhd4, Aph1c, Gm18905, Insr,
Slc43a3, Slc37a1, Alas1, Bbx, Ctns, Zfp395, Slc35g1, Arl11, GM10721, Tgm2, Ebi3, 9930111J21Rik1, Rpl27-ps3, Tbc1d2b, Clec2i, Cds2, Gm1818, Slc18a2, Gm15801, Hck, Gm12161, Gm6166, Rbpj-ps3, Ppm1k, Ptch1,
Ankrd46, Slc4a4, Slc1a3, Tlr6, Kdm5b, Gm29397, Slc16a3, Ssbp1, Arl6ip5, Ergic1, Tbx6, Ggta1, Prpf40b, Pld3, Igtp, Gm8203, Nop10, Cavin1, Phf21a, Mrps11, Ech1, Lmbr1, Slc2a8, Hmbox1, Dnajb13,
Slc20a2, Klf1, Lin28a, Lpxn, Pax8, Tnfsfm13, Gm12079, Apaf1, Rab11b-ps2, Gm3883, Zfp108, Plcb4, Gpr15, Gm5611, Rnasek, Gorasp1, Fancg, Zbtb20, Zfp239, Pin4, Dennd11, Tyrobp, Ypel3, Wdfy1, Rpl3l

Gene set: Harboring Sgrnas Jumonji Domains GSE129660 1
Study: GSE129660
